Organism: Homo sapiens
Source: ChEA3 benchmark signatures
Content: genes that go down after a single transcription factor is knocked out, knocked down or overexpressed (GEO study)

Genes (118):
- ADAM12 (ADAM metallopeptidase domain 12)
- ADAM33 (ADAM metallopeptidase domain 33)
- ADAMTS1 (ADAM metallopeptidase with thrombospondin type 1 motif 1)
- ADAMTS5 (ADAM metallopeptidase with thrombospondin type 1 motif 5)
- ADH1B (alcohol dehydrogenase 1B (class I), beta polypeptide)
- AEBP1 (AE binding protein 1)
- AHNAK (AHNAK nucleoprotein)
- AHR (aryl hydrocarbon receptor)
- AKR1B1 (aldo-keto reductase family 1 member B)
- AKR1C1 (aldo-keto reductase family 1 member C1)
- AKR1C2 (aldo-keto reductase family 1 member C2)
- ANPEP (alanyl aminopeptidase, membrane)
- C1QTNF1 (C1q and TNF related 1)
- CA12 (carbonic anhydrase 12)
- CALU (calumenin)
- CD248 (CD248 molecule)
- CDH11 (cadherin 11)
- CEBPB (CCAAT enhancer binding protein beta)
- CEMIP (cell migration inducing hyaluronidase 1)
- CLDN11 (claudin 11)
- CLMP (CXADR like cell adhesion molecule)
- COL14A1 (collagen type XIV alpha 1 chain)
- COL15A1 (collagen type XV alpha 1 chain)
- COL16A1 (collagen type XVI alpha 1 chain)
- COL1A1 (collagen type I alpha 1 chain)
- COL1A2 (collagen type I alpha 2 chain)
- COL5A1 (collagen type V alpha 1 chain)
- COL7A1 (collagen type VII alpha 1 chain)
- COL8A1 (collagen type VIII alpha 1 chain)
- COLEC12 (collectin subfamily member 12)
- CTSB (cathepsin B)
- CTSK (cathepsin K)
- CYBRD1 (cytochrome b reductase 1)
- CYP1B1 (cytochrome P450 family 1 subfamily B member 1)
- DDIT4 (DNA damage inducible transcript 4)
- DHCR24 (24-dehydrocholesterol reductase)
- EFEMP1 (EGF-like fibulin extracellular matrix protein 1)
- EMP1 (epithelial membrane protein 1)
- ENG (endoglin)
- ENPP2 (ectonucleotide pyrophosphatase/phosphodiesterase 2)
- EPAS1 (endothelial PAS domain protein 1)
- FADS1 (fatty acid desaturase 1)
- FADS2 (fatty acid desaturase 2)
- FAT4 (FAT atypical cadherin 4)
- FBN1 (fibrillin 1)
- FGF23 (fibroblast growth factor 23)
- FGFR1 (fibroblast growth factor receptor 1)
- FTH1 (ferritin heavy chain 1)
- FTL (ferritin light chain)
- GPNMB (glycoprotein nmb)
- GREM1 (gremlin 1, DAN family BMP antagonist)
- HEG1 (heart development protein with EGF like domains 1)
- HIF1A (hypoxia inducible factor 1 subunit alpha)
- HMCN1 (hemicentin 1)
- HSPG2 (heparan sulfate proteoglycan 2)
- IER3 (immediate early response 3)
- IGFBP3 (insulin like growth factor binding protein 3)
- IGFBP4 (insulin like growth factor binding protein 4)
- IGFBP5 (insulin like growth factor binding protein 5)
- IL1R1 (interleukin 1 receptor type 1)
- INSIG1 (insulin induced gene 1)
- ITGA4 (integrin subunit alpha 4)
- ITPR3 (inositol 1,4,5-trisphosphate receptor type 3)
- JAM2 (junctional adhesion molecule 2)
- LDHA (lactate dehydrogenase A)
- LOX (lysyl oxidase)
- LPAR4 (lysophosphatidic acid receptor 4)
- LSS (lanosterol synthase)
- LTBP1 (latent transforming growth factor beta binding protein 1)
- LUM (lumican)
- MKLN1 (muskelin 1)
- MMP1 (matrix metallopeptidase 1)
- MRC2 (mannose receptor C-type 2)
- MXRA5 (matrix remodeling associated 5)
- MYO1D (myosin ID)
- NID1 (nidogen 1)
- NQO1 (NAD(P)H quinone dehydrogenase 1)
- NRP1 (neuropilin 1)
- NTN1 (netrin 1)
- OSMR (oncostatin M receptor)
- P4HA1 (prolyl 4-hydroxylase subunit alpha 1)
- PAPPA (pappalysin 1)
- PDE4DIP (phosphodiesterase 4D interacting protein)
- PDGFRB (platelet derived growth factor receptor beta)
- PGRMC1 (progesterone receptor membrane component 1)
- PLEC (plectin)
- PLPP3 (phospholipid phosphatase 3)
- PLXNA4 (plexin A4)
- PRUNE2 (prune homolog 2 with BCH domain)
- PTGFR (prostaglandin F receptor)
- PTGS2 (prostaglandin-endoperoxide synthase 2)
- RASSF8 (Ras association domain family member 8)
- RUNX1 (RUNX family transcription factor 1)
- SCGB1D1 (secretoglobin family 1D member 1)
- SERPINE2 (serpin family E member 2)
- SERPINH1 (serpin family H member 1)
- SFRP2 (secreted frizzled related protein 2)
- SH3PXD2B (SH3 and PX domains 2B)
- SLC1A5 (solute carrier family 1 member 5)
- SLC22A5 (solute carrier family 22 member 5)
- SLC44A1 (solute carrier family 44 member 1)
- SLC6A6 (solute carrier family 6 member 6)
- SLIT3 (slit guidance ligand 3)
- SOD2 (superoxide dismutase 2)
- SRXN1 (sulfiredoxin 1)
- SST (somatostatin)
- TFPI2 (tissue factor pathway inhibitor 2)
- TGFBI (transforming growth factor beta induced)
- TMEM119 (transmembrane protein 119)
- TNC (tenascin C)
- TPM4 (tropomyosin 4)
- TWIST1 (twist family bHLH transcription factor 1)
- TWIST2 (twist family bHLH transcription factor 2)
- VEGFA (vascular endothelial growth factor A)
- VIM (vimentin)
- XYLT1 (xylosyltransferase 1)
- ZBTB38 (zinc finger and BTB domain containing 38)
- ZPR1 (ZPR1 zinc finger)

Experiment: REST SHRNA C2 HUMAN GSE90068 PBMPA RNASEQ DOWN
